Set: BE-18-EM88_10uM
Species: Homo sapiens
Database: Harmonizome dataset NIBR DRUG-seq U2OS MoA Box Gene Expression Profiles
Description: Dose=10uM, Nimesulide, Cyclooxygenase-2 Inhibitors targeting PTGS2, SC5D (Novartis, 4495)
Link: https://pubchem.ncbi.nlm.nih.gov/compound/4495
Set type: drug perturbation
Association: gene-drug perturbation associations by differential expression of gene following drug perturbation
Measurement: gene expression by RNA-seq

Increased expression (7):
RPL18A, RPS18, POLR2L, MYL6, ATP6V0B, MYL2, PSMD9

Decreased expression (1):
TMCO1
